Rnaseq Study Synovial Biopsies GSE89408 1
Homo sapiens, Enrichr library RNAseq Automatic GEO Signatures Human

Study: GSE89408
Set type: genes differentially expressed between conditions of a GEO RNA-seq study

Up-regulated or higher (250):
PSMA6, ARV1, RSU1, ZNF230, NIFK, NUCB2, DMAC1, LAMTOR3, MBD4, PSMD10, DHRS7, RP11-466H18.1, PSMB3, ARFIP1, SNCA, PCNA, TVP23B, SLC17A5, RPA3, SMIM30, SNRPB2, CARD16, EEF1AKMT1, TRIM34, SRGN,
MEA1, YIPF5, CDKN2AIP, CLEC2B, SRP19, GSKIP, C14orf119, SELENOF, COQ10B, MNDA, ZNF92, PPIL3, CPNE8, DENND10, CXCL8, NSL1, RPF1, ZCCHC9, S100A9, TOMM5, COMMD10, TLR8, XRCC4, COX7A2L, CEP15,
DYNLT3, TMCO1, VPS4B, TMEM183A, TMEM267, PWP1, TPMT, IFT57, ZBED11, DNAJB11, PTER, TMEM147, PLA2G4A, OSTF1, ANAPC13, NIP7, TRUB1, RNF130, POLR2G, MRPL13, PPCS, SLC25A24, DPY30, SNX6, ATRAID,
CHMP5, GNL3, TMEM9B, TMX1, HSPE1-MOB4, LACTB2, VPS25, PAK1IP1, POLR2K, RBBP9, DSC2, DCAF13, MAGEH1, SNX4, FUNDC1, GTF2B, LY96, GIMAP2, DNAJC25, TMEM59, EVI2A, SPTLC1, AQP9, RLIG1, RNASE6,
COMMD8, RCBTB2, ZNF267, PDZD11, H2AC6, RP11-673C5.1, TAF9, CD58, JKAMP, TRIQK, VRK1, LPAR6, TMEM126B, CDK7, ZCCHC10, ZDHHC20, ANKRD49, ARL6, CCDC112, RIPK2, RGS2, CD86, PRDX4, RARS1, CYRIB,
HSBP1, PDCD10, PNP, RNF181, HNMT, NME1, C1GALT1C1, RP2, FBXO33, SQOR, EIF6, ATP6AP2, H2BC5, DAD1, CKS1B, IFT52, MRPS21, GPR183, TXNDC12, ID2, PPIL1, PLGRKT, MRPL17, TRAM1, HSD17B11,
ARFGAP3, POP4, BLZF1, IMPA1, GPR34, RPF2, GAS2L3, UCHL3, YEATS4, ZNF277, BLOC1S2, BUD31, RP11-572P18.1, GLULP5, UEVLD, RBIS, CLIC2, RPL17-C18orf32, MSMO1, SEC11C, ACTL6A, DUSP12, OSTM1, VNN2, DCK,
RPL32P29, RNGTT, METTL23, HBB, NOP10, CISD2, CHMP2B, TMEM35B, CYP51A1, BRIX1, H2AC21, TMA16, HEXB, SDF2, LSM1, ARPC3, LXN, TXNDC9, GLA, BTG3, ALCAM, ACP1, CIAO2A, MED31, CASP4,
AP1AR, AMD1, NAMPT, RBBP8, SSBP1, ATG3, HAT1, FBXO5, DPM1, HSPA13, TMEM167B, CMTR2, OSTC, HIKESHI, SBDSP1, RAB9A, RSRC1, PSMA4, NXT2, SAMTOR, ZNF624, AGA, COMMD9, SNX2, MARCHF1,
H2AC15, CCT2, ATP6V0E1, H2BC4, TMEM60, PLBD1, PGM2, TFAM, TCEAL9, KIAA1586, RGS1, ZNF28, CPSF3, H2BC12L, H2BC12, MRPS18C, SHLD2, RPL22L1, SF3B6, ABRACL, SPCS3, NCK1, IGSF6, CASP3, ARPC2

Down-regulated or lower (250):
ABCA2 ABCA3 ABL1 ADCY9 AHDC1 AL513122.1 ANKRD11 ANKRD52 ANKS1A AP2A1 AP3D1 ARHGAP35 ARID1A ARL10 ATN1 ATXN2L BAG6 BAZ2A BCL9L BCORL1 BRD3 BRD4 BRPF3 CAD CAMTA2
CAPN1 CBX7 CDC42BPB CDR1 CHERP CIC CIZ1 CLPTM1 CLSTN1 CLUH CNNM3 CNOT12 CNOT3 CRAMP1 CREBBP CRMP1 CRTC3 CSNK1D CSPG4 CTDNEP1 CTDSP2 DAG1 DGCR2 DLG5 DLGAP4
DPP9 DVL3 ECE1 EHD2 EIF4G1 ENG EP300 EP400 EPS15L1 EVC EXTL3 FAM168A FAM222B FLNA FOXJ2 FOXK1 GABBR1 GATAD2B GDPD5 GNA11 GNA12 GSE1 GSK3A H6PD HCFC1
HDAC4 HDAC5 HNRNPUL2-BSCL2 HSPG2 IGF1R IKZF4 INF2 INPPL1 INTS1 IQSEC1 JUP KDM6B KHSRP KIAA1671 KLHL21 KMT2B KMT2D KREMEN1 LARP1 LRP5 LTBP3 LTBP4 MAML1 MAP2K3 MAP7D1
MAPKBP1 MARK2 MAST3 MAVS MDC1 MECP2 MED12 MEF2D MEGF8 MFGE8 MICAL3 MIDEAS MINK1 MKNK2 MLLT6 MLXIP MORC2 MPRIP MT-CYB MT-ND1 MT-ND4 MT-ND4L MT-ND5 MTCL2 MYADM
MYH9 NATD1 NCOR2 NFATC1 NFIC NFIX NOTCH3 NPRL3 NUMA1 OLFML2A PACS1 PACS2 PATZ1 PBX2 PCDHGC3 PCIF1 PDE4A PER2 PHF12 PHF13 PHF2 PHLDB1 PIP5K1C PKD1 PLEC
POLG POLR2A POM121 POM121C PRDM11 PRKACA PRPF19 PRRC2A PRRC2B PTPN23 PTPRS PXN R3HDM2 RAB11FIP3 RAD54L2 RANBP10 RAPGEF1 RELA RERE RGP1 RIPOR1 RNPEPL1 RPAP1 RPTOR RUBCN
RXRA SAMD4B SBF1 SEC14L1 SEC16A SELENON SF3A1 SKI SLC38A10 SMARCA4 SMG6 SNX33 SORBS3 SP2 SPATA2 SPRED2 SRCAP SREBF2 SRRM2 SSC5D SSH1 STIM1 STK35 SUFU SUPT5H
SYMPK SYNPO SYVN1 TAF4 TATDN2 TBC1D10B TBC1D13 TBC1D17 TCOF1 TLN1 TMEM94 TNPO2 TNS1 TNS2 TNXB TOB2 TOM1L2 TRIM28 TSC2 TSHZ1 TTC28 UBA1 UBN1 UPF1 USP19
USP22 USP36 VAMP2 VARS1 VPS4A VPS53 WASF2 WDTC1 WIZ XAB2 ZBED1 ZBTB4 ZC3H4 ZCCHC14 ZER1 ZFAND3 ZFHX3 ZHX2 ZMIZ1 ZNF142 ZNF423 ZNF618 ZNF629 ZNF703 ZSWIM8
